Organism: Homo sapiens
Source: Enrichr library LINCS L1000 Chem Pert
Set type: genes differentially expressed after treatment with a drug or compound
Resource: https://clue.io/

Up-regulated or higher (100):
FGF13, LANCL1, HMOX1, BAG3, ARL6IP5, FADS1, ANXA2, CD14, NETO2, PRAME, ACTC1, QPRT, PDZK1, COL4A5, SAT1, USP7, PLK1, HSPA6, RHOBTB3, HSPD1, FZD7, STC2, BRD8, ANKMY2, ELANE,
TNNT1, HSPH1, CPVL, SELENOP, MFAP3L, GAB2, CRYZ, KIF20A, LDHB, HSPA8, VWA5A, TTN, ZSCAN31, FXR1, ME1, KLHDC10, AQP1, ALDH8A1, JMJD6, BDH2, AURKA, OXTR, NPC2, HSPB8, P4HA2,
SDCBP, BNIP3, HSP90B1, SCAF11, MAN2A1, DNAJB1, HTATIP2, ALAS2, RND3, UGT2B28, RBM47, PTTG1, HSPA1A, CAPN6, CA2, HSPA2, TCN1, CRYAB, ASPM, KIF14, COL4A3, HMGCS2, TOMM34, MBNL2, BHMT2,
CENPE, CHORDC1, HMGN3, HSPA4L, EGF, AFF1, CD163, ADGRA3, AHSA1, HBD, TMEM47, FGFR2, NUCB2, ERBB4, ST13, FAM117A, MB, CCNG1, AKR1B1, ZNF91, TFPI, ELF5, H2BC5, EIF4B, TSPYL5

Down-regulated or lower (106):
- ACAT2 (acetyl-CoA acetyltransferase 2)
- ACSL5 (acyl-CoA synthetase long chain family member 5)
- ADGRG1 (adhesion G protein-coupled receptor G1)
- AKAP1 (A-kinase anchoring protein 1)
- AMIGO2 (adhesion molecule with Ig like domain 2)
- ANK3 (ankyrin 3)
- ARHGDIB (Rho GDP dissociation inhibitor beta)
- ATF3 (activating transcription factor 3)
- BCAT1 (branched chain amino acid transaminase 1)
- BGN (biglycan)
- BHLHE41 (basic helix-loop-helix family member e41)
- CAMK2N1 (calcium/calmodulin dependent protein kinase II inhibitor 1)
- CCL2 (C-C motif chemokine ligand 2)
- CCN2 (cellular communication network factor 2)
- CD52 (CD52 molecule)
- CDC45 (cell division cycle 45)
- CDKN1A (cyclin dependent kinase inhibitor 1A)
- CHIC2 (cysteine rich hydrophobic domain 2)
- COL8A2 (collagen type VIII alpha 2 chain)
- COMP (cartilage oligomeric matrix protein)
- CORO1A (coronin 1A)
- CRIP1 (cysteine rich protein 1)
- CRIP2 (cysteine rich protein 2)
- CSTA (cystatin A)
- CXCL10 (C-X-C motif chemokine ligand 10)
- DEPP1 (DEPP autophagy regulator 1)
- DHFR (dihydrofolate reductase)
- DLC1 (DLC1 Rho GTPase activating protein)
- DOCK4 (dedicator of cytokinesis 4)
- DSTN (destrin, actin depolymerizing factor)
- DTL (denticleless E3 ubiquitin protein ligase adapter)
- DUT (deoxyuridine triphosphatase)
- EFHD1 (EF-hand domain family member D1)
- EIF4EBP1 (eukaryotic translation initiation factor 4E binding protein 1)
- EIF5A (eukaryotic translation initiation factor 5A)
- EMP1 (epithelial membrane protein 1)
- FABP5 (fatty acid binding protein 5)
- FOXG1 (forkhead box G1)
- FXYD3 (FXYD domain containing ion transport regulator 3)
- FXYD5 (FXYD domain containing ion transport regulator 5)
- GAP43 (growth associated protein 43)
- GINS1 (GINS complex subunit 1)
- GNAS (GNAS complex locus)
- GPD1L (glycerol-3-phosphate dehydrogenase 1 like)
- GPM6A (glycoprotein M6A)
- HDAC9 (histone deacetylase 9)
- HLA-F (major histocompatibility complex, class I, F)
- IER3 (immediate early response 3)
- IFRD2 (interferon related developmental regulator 2)
- IL2RG (interleukin 2 receptor subunit gamma)
- INHBA (inhibin subunit beta A)
- INHBB (inhibin subunit beta B)
- ISG15 (ISG15 ubiquitin like modifier)
- JAG1 (jagged canonical Notch ligand 1)
- JUN (Jun proto-oncogene, AP-1 transcription factor subunit)
- KLF2 (KLF transcription factor 2)
- KLF4 (KLF transcription factor 4)
- KLF6 (KLF transcription factor 6)
- KRT7 (keratin 7)
- LAGE3 (L antigen family member 3)
- LMCD1 (LIM and cysteine rich domains 1)
- LRIG1 (leucine rich repeats and immunoglobulin like domains 1)
- LYZ (lysozyme)
- MAFF (MAF bZIP transcription factor F)
- MAMLD1 (mastermind like domain containing 1)
- MCM4 (minichromosome maintenance complex component 4)
- MYBL1 (MYB proto-oncogene like 1)
- MYBL2 (MYB proto-oncogene like 2)
- MYC (MYC proto-oncogene, bHLH transcription factor)
- NFKBIA (NFKB inhibitor alpha)
- NIBAN1 (niban apoptosis regulator 1)
- NXT1 (nuclear transport factor 2 like export factor 1)
- PDE8B (phosphodiesterase 8B)
- PDGFRA (platelet derived growth factor receptor alpha)
- PEG10 (paternally expressed 10)
- PLAU (plasminogen activator, urokinase)
- PMEPA1 (prostate transmembrane protein, androgen induced 1)
- PNP (purine nucleoside phosphorylase)
- POLE2 (DNA polymerase epsilon 2, accessory subunit)
- PRKCD (protein kinase C delta)
- PRSS2 (serine protease 2)
- PSPH (phosphoserine phosphatase)
- PTGDS (prostaglandin D2 synthase)
- PTPRZ1 (protein tyrosine phosphatase receptor type Z1)
- PTX3 (pentraxin 3)
- PYCR1 (pyrroline-5-carboxylate reductase 1)
- RFC2 (replication factor C subunit 2)
- RFTN1 (raftlin, lipid raft linker 1)
- RGCC (regulator of cell cycle)
- RTN1 (reticulon 1)
- S100A11 (S100 calcium binding protein A11)
- SCAND1 (SCAN domain containing 1)
- SDC1 (syndecan 1)
- SEMA3C (semaphorin 3C)
- SERPINE1 (serpin family E member 1)
- SLC5A6 (solute carrier family 5 member 6)
- SMAD7 (SMAD family member 7)
- SPINK2 (serine peptidase inhibitor Kazal type 2)
- SULF1 (sulfatase 1)
- TACSTD2 (tumor associated calcium signal transducer 2)
- TCTA (T cell leukemia translocation altered)
- THBS2 (thrombospondin 2)
- TIMM8B (translocase of inner mitochondrial membrane 8 homolog B)
- TRD (T cell receptor delta locus)
- ZMIZ1 (zinc finger MIZ-type containing 1)
- ZNF593 (zinc finger protein 593)

Gene list: LJP006 SKBR3 24H-radicicol-1.11
